Organism: Homo sapiens
Source: Harmonizome dataset NIBR DRUG-seq U2OS MoA Box Gene Expression Profiles
Set type: drug perturbation
Association: gene-drug perturbation associations by differential expression of gene following drug perturbation
Measurement: gene expression by RNA-seq

Increased expression (27):
- COX7C (cytochrome c oxidase subunit 7C)
- RPL31 (ribosomal protein L31)
- ELOB (elongin B)
- ATP5MF (ATP synthase membrane subunit f)
- UQCR10 (ubiquinol-cytochrome c reductase, complex III subunit X)
- RPLP1 (ribosomal protein lateral stalk subunit P1)
- PPDPF (pancreatic progenitor cell differentiation and proliferation factor)
- APRT (adenine phosphoribosyltransferase)
- RPL35 (ribosomal protein L35)
- RNASEH2C (ribonuclease H2 subunit C)
- RPL23 (ribosomal protein L23)
- RPL28 (ribosomal protein L28)
- PSMD12 (proteasome 26S subunit, non-ATPase 12)
- UQCC2 (ubiquinol-cytochrome c reductase complex assembly factor 2)
- RPL19 (ribosomal protein L19)
- LGALS1 (galectin 1)
- ANXA2 (annexin A2)
- FAU (FAU ubiquitin like and ribosomal protein S30 fusion)
- RPS28 (ribosomal protein S28)
- C19orf33 (chromosome 19 open reading frame 33)
- NDUFB11 (NADH:ubiquinone oxidoreductase subunit B11)
- RPS9 (ribosomal protein S9)
- RPS19 (ribosomal protein S19)
- SERP1 (stress associated endoplasmic reticulum protein 1)
- RPS10 (ribosomal protein S10)
- TMSB10 (thymosin beta 10)
- TMEM258 (transmembrane protein 258)

Decreased expression (3):
- DTL (denticleless E3 ubiquitin protein ligase adapter)
- HLA-B (major histocompatibility complex, class I, B)
- SPC24 (SPC24 component of NDC80 kinetochore complex)

Set: AA-58-JC44_0.01uM
Dose=0.01uM, Moxilubant, Leukotriene BLT (LTB4) Antagonists targeting LTB4R, LTB4R2 (Novartis, 9955657)
Link: https://pubchem.ncbi.nlm.nih.gov/compound/9955657
